Organism: Mus musculus
Source: BioGRID ORCS
Library: CRISPRn Targeted Library (Haining, 2017) (CRISPRn, knockout, Cas9)
Format: in vivo, phenotype screen
Genes scored: 436
Analysis: STARS
Hit criterion: Score.3 (FDR) < 0.1
Study: Manguso RT (2017), PMID 28723893

Hits (38):
- Eif2ak2 (eukaryotic translation initiation factor 2-alpha kinase 2): STARS Score 10.5
- Ifnar1 (interferon (alpha and beta) receptor 1): STARS Score 9.02
- Ifnar2 (interferon (alpha and beta) receptor 2): STARS Score 8.95
- Stat1 (signal transducer and activator of transcription 1): STARS Score 8.89
- Jak1 (Janus kinase 1): STARS Score 7.35
- Ifngr1 (interferon gamma receptor 1): STARS Score 6.97
- Safb (scaffold attachment factor B): STARS Score 6.71
- Ppp1r8 (protein phosphatase 1, regulatory subunit 8): STARS Score 6.4
- H2-K1 (histocompatibility 2, K1, K region): STARS Score 5.69
- Ifngr2 (interferon gamma receptor 2): STARS Score 5.22
- Cdk5 (cyclin dependent kinase 5): STARS Score 4.95
- Smarce1 (SWI/SNF related BAF chromatin remodeling complex subunit E1): STARS Score 4.86
- Pcbp2 (poly(rC) binding protein 2): STARS Score 4.72
- Smarca4 (SWI/SNF related, matrix associated, actin dependent regulator of chromatin, subfamily a, member 4): STARS Score 4.66
- Vapa (vesicle-associated membrane protein, associated protein A): STARS Score 4.62
- Rps6kb1 (ribosomal protein S6 kinase B1): STARS Score 4.58
- Ankrd17 (ankyrin repeat domain 17): STARS Score 4.56
- Msrb1 (methionine sulfoxide reductase B1): STARS Score 4.55
- Stat2 (signal transducer and activator of transcription 2): STARS Score 4.08
- Msh2 (mutS homolog 2): STARS Score 4.03
- Arid1a (AT-rich interaction domain 1A): STARS Score 4.02
- Elavl1 (ELAV like RNA binding protein 1): STARS Score 3.96
- Tnfrsf12a (tumor necrosis factor receptor superfamily, member 12a): STARS Score 3.96
- H2-Q6 (histocompatibility 2, Q region locus 6): STARS Score 3.84
- Axin1 (axin 1): STARS Score 3.81
- H2-T22 (histocompatibility 2, T region locus 22): STARS Score 3.74
- Srpk1 (serine/arginine-rich protein specific kinase 1): STARS Score 3.74
- Chd8 (chromodomain helicase DNA binding protein 8): STARS Score 3.71
- Synpo (synaptopodin): STARS Score 3.69
- Tjap1 (tight junction associated protein 1): STARS Score 3.59
- Bmpr2 (bone morphogenetic protein receptor type 2): STARS Score 3.55
- Taok1 (TAO kinase 1): STARS Score 3.54
- C3 (complement component 3): STARS Score 3.43
- Cab39 (calcium binding protein 39): STARS Score 3.37
- Ets1 (Ets proto-oncogene 1, transcription factor): STARS Score 3.31
- Jak2 (Janus kinase 2): STARS Score 3.31
- Gtf2f1 (general transcription factor IIF, polypeptide 1): STARS Score 3.27
- Rab11b (RAB11B, member RAS oncogene family): STARS Score 3.25

Screen: Tumorigenicity in presence of immunotherapy in B16-F10, Immunotherapy (GVAX + PD-1 blockade)
sgRNAs that are significantly enriched from tumours treated with immunotherapy ( GVAX + PD-1 blockade) relative to TCRalpha KO mice which are unable to apply adaptive immune-selective pressure on the tumours,  indicate that loss of the targeted gene decreased the sensitivity of tumour cells to immune attack|The immunotherapy consisted of animals injected with tumour cells being treated with a granulocyte-macrophage colony-stimulating factor (GM-CSF)-secreting, irradiated tumour cell vaccine (GVAX) combined with PD-1 blockade using a monoclonal antibody against PD-1 to generate an adaptive immune response sufficient to apply immune-selective pressure on the tumour cells
Cells: B16-F10 (Melanoma Cell Line)
Setup: Implantation to Mouse Model, 12 Days, Immunotherapy (GVAX + PD-1 blockade)
Phenotype: tumorigenicity
